Organism: Homo sapiens
Source: Harmonizome dataset Tahoe Therapeutics Tahoe 100M Perturbation Atlas
Set type: drug perturbation
Association: gene-drug perturbation associations by differential expression of gene following drug perturbation
Measurement: gene expression by RNA-seq

Increased expression (100):
MYH9, SOD2, IGFN1, NAMPT, SFTPA2, HSP90AB1, COL6A3, ELL2, EEF2, HNRNPA1, HIF1A, MKI67, ITGB1, PGK1, DST, NPM1, OGA, USP9X, UGCG, SPAG9, TOP2A, ANLN, FN1, SPTBN1, ARRDC3,
NAV2, P4HA1, WDFY1, SPARC, LDHA, KDM3A, ARL6IP1, HNRNPU, LAMP2, GOLGA4, RB1CC1, CALR, ESYT2, MXI1, CENPF, APP, EEF1A1, CKAP5, CEP250, CTNNB1, BNIP3, SET, YWHAZ, PDIA6, TPM3,
MATR3, HNRNPA2B1, RAB6A, JMJD1C, HERC4, SYNCRIP, CDK19, SPSB1, DIAPH3, DCBLD2, ATP13A3, LCORL, PABPC1, RPS12, APLP2, KDM6A, SERINC1, CSNK1A1, MORF4L2, ARFGEF2, SMC4, MCL1, GGNBP2, KIF4A, PTMA,
WTAP, RERE, DENND5A, OPTN, POLR2A, AFDN, NAP1L1, KPNB1, RBPJ, IPO7, FNDC3B, ERRFI1, PTPN1, CSDE1, OGT, ELF2, KIF5B, SNX9, IGFBP7, TM9SF3, GNAI3, USP37, PRKDC, BTAF1, DSCAM

Decreased expression (100):
GAPDH, IQCJ-SCHIP1, FRMD4A, FTL, IER3, GLIS3, RPS6, HLA-B, HMGA2, MARCKS, VIM, TMSB10, FTH1, IGFBP3, CTSD, IMMP2L, RPS23, BICC1, ACTG1, NAV1, EXT1, KCNMA1, IL1RAPL1, TANC2, PAPPA,
IFIT2, AGAP1, CDH13, TPT1, MT2A, RPLP2, QKI, RPLP1, EGR1, SERPINE1, MAGI2, HILPDA, TAPBP, IFITM3, P4HB, PTPRK, RPS24, INTS6, ZSWIM6, RPL28, HSPA5, TUBB, ZFP36L1, RPL19, RPS10,
HSP90AA1, LOC112694756, HLA-A, GNB1, RNF213, RPLP0, LGALS3BP, TNS3, AHNAK, SDK1, PKM, RPS8, TENM2, RPS19, ASTN2, DLG1, TPM1, RIGI, GPC6, POTEF, BTG1, RPL5, IFI6, PSD3, CITED2,
UBE2E2, RPL9, PNRC1, RPS20, SAMD3, ADAM12, RPS14, DIAPH2, FRMPD4, SLC35F3, XAF1, CXCL8, SLC8A1, MAP1B, RPS29, BNC2, TEAD1, PARP14, PTPN14, HMGA1, TMEM132D, RPL38, ZNFX1, MAML2, EIF4A1

Set: Ataluren_SNU-423
Ataluren perturbation in SNU-423 cell line (Tahoe Therapeutics)
